Gene list: Nmecas site target sequences spycas, PMC6282386 (Table1)
Species: Homo sapiens
Database: Enrichr library Table Mining of CRISPR Studies
Study: PMC6282386
Set type: hits from tables of published CRISPR screens

Genes (15):
NEK8, TIE1, TNNC1, ARHGEF9, AAVS1, SLC9A9, LSP1, PHKG2, ZNHIT2, HHLA1, VEGFA, ESPN, POC1A, CYBB, PCDHB4
